Oprozomib
Homo sapiens, Enrichr library LINCS L1000 Chem Pert Consensus Sigs

Set type: genes differentially expressed after treatment with a drug or compound
Resource: https://maayanlab.cloud/sigcom-lincs/#/Download

Up-regulated or higher (244):
P4HA2 TUBA4A LRP10 PSMB7 CBR3 MAN2B1 HSPH1 LHFPL2 HBB CAP2 ATF6 SLC38A1 PSMD14 LGALS8 GPATCH2 NQO2 SPP1 PIR TALDO1 PSMC1 VPS35 BTG3 IFNGR1 ATP6V0E1 STK17A
MEOX2 LTB PSMB4 CLTB TPD52L1 BIN1 EIF1AY HSPA1A KRT16 DEPP1 DST NTRK2 BAG3 ZEB1 LAPTM5 CHIC2 SCGB2A2 AIM2 SLC38A6 PSMC2 TIMP4 COQ10B FUT8 VLDLR TTC39A
GJA1 PSMD4 ATMIN DHDDS JUN DNTTIP2 ARMCX6 SLC7A1 SQSTM1 MAFG SERPINH1 CHAC1 HTATIP2 CEMIP IFRD1 LEF1 CLCN4 POPDC3 RHOF RND3 HSPA6 CALML5 AKR1B10 LYPD3 TBP
GEM PSMA3 RIT1 GABARAPL1 ARAP2 GABPB1 EIF5B CDS2 TXNL1 NQO1 HBD ABHD4 GPC3 SLC2A1 ATP6V1D EMC3 SERPINB5 DNM1 FOSL1 FLNC BCAT1 MLLT11 HSPB8 SEMA4D CXCL8
CRYAB NSFL1C MCUR1 PSMA6 ZFP36 NOVA1 GPX2 SLPI DYNC1H1 SHOX2 IDE COG5 NFE2L1 RTCA MYBPC1 TXNDC9 PSMA7 GLA ANK2 ASNS UFD1 SRPX2 SH3GLB1 CXCL2 ICAM2
CHI3L2 PSMD12 PLTP DIO2 PFDN4 PSMD2 TUBB2A CTSA ABCB6 SH3BGR BHLHE41 NAMPT NAV3 CYB5R2 PSMD11 RAB5IF S100P PRDX1 CLU ME1 MSRB1 GCLM DNAJB9 PITRM1 ATP6V1A
KRT6A LIMS1 RNF13 NPC1 FGFR1 ANXA7 EAPP NEFH MAN2A1 SLC7A5 DENND1B HPSE IGHMBP2 CALML3 DCLK1 TUBB2B SPSB1 DNAJB1 CD55 CLTC DDIT3 GCC2 CYP1B1 KCTD9 SMAP1
PLAAT3 HSPA4L ARPP19 MAPK6 DNAJC2 FABP7 PMP2 PSMA1 VCP PDCD10 MMP7 LAMB3 STAM AKR1C2 TRAF1 SV2C ANXA1 ALDH3A1 ATF3 BHMT2 HMOX1 SRGN CTSL TRIB3 TP63
HMBOX1 UBA6 TTC1 PSMB2 STX4 CXCL14 MAP7D1 KDM5D AKR1C3 UCHL1 HEATR1 GBE1 PSMB6 TGFBR3 BLVRB CYB5R1 PPFIA1 ISG20 RRAGC KLHL21 SLC7A11 PTPRZ1 BLMH LTF AKR1C1
WFS1 MAP1LC3B GULP1 UBR4 MBNL2 SLC3A2 CTH ARMCX3 DAP3 SAR1B DHRS7 PSMD1 RTN1 UCP2 SCPEP1 GOLGB1 GLRX2 KYNU GLRX3

Down-regulated or lower (236):
GREM1 PLCB3 MAGEA12 HMGN3 ID2 IL1RAP SLC1A1 BST2 TAGLN GOLPH3 CHN2 IMPDH2 DPM3 KRT8 SORBS2 EGR1 FHL1 LGALS2 IFITM2 CHCHD7 SCAND1 HOOK2 TUBA1A C7 ZBTB18
MEIS1 KRT19 TOB1 TIA1 BCHE GSE1 CLEC11A PRKCB FARP1 EMP2 HNRNPA0 SORL1 SERPINF1 CD200 ACTG2 ALDH1A3 FRY RRS1 LMNB1 PBX3 FRAT2 MMD KANK2 PSRC1 KLK11
CRYBG1 LY6E TRMT5 EPHA3 FST SFRP1 SESN1 ADD3 NT5E LGALS4 MYB BIRC5 SUCLG2 PTTG1 CCNG2 WFDC1 PDP1 TFF3 A2M HMGB2 MAGEA3 ENC1 SMAD6 RTL8C SMAD7
LTA4H BEX1 CDC20 SQLE MAZ MAGEA6 TSPAN4 TRHDE DCK FOXO4 GAS6 S100A4 NEK2 ZCCHC14 TPM2 LGALS1 HSD17B6 NDUFA3 ID3 AUTS2 MYLIP ADAMTS1 TGM2 FAM13A ALDOB
PLN ELOVL6 NR2F1 RMND5A HMGB1 DUT SNCA PRKAR2B DCXR TTC3 SLC25A1 LILRA2 HMGB3 IGFBP3 LUM TM7SF2 MYCL POLR2L IGFBP2 CKB GATA2 LYN NLRP2 KIF20A ETFB
CRISP3 NMU CHRDL1 IGFBP5 CRIP2 KRAS ALDOC GNG11 TMEM131L IDH2 CIRBP ATP5MC2 INSIG1 TIMP3 AGR2 RAMP1 ISOC2 DHFR NRGN PDCD4 ESRP1 MYBL1 AKR7A2 NIPSNAP1 CCNG1
GAMT CLIC3 FCHSD2 SH3BP4 DSP RAB26 PITPNC1 NUDT11 FZD5 CCNA2 POSTN HADH MMP1 SULF1 ANXA6 CCNB2 TSPAN12 ISL1 PLK1 PPP3CA DKK3 SPARC KRT18 CCDC85B PAN2
PRDX2 BIK CXADR PALLD BLNK SKP2 CLDN3 PCGF2 SNAI2 AHCY PPP1R3C SLC4A4 JCHAIN AKR7A3 ERAP2 PPP1CB MARCKSL1 RARRES1 UPK3B CTNNB1 FABP1 AREG PCP4 SLC37A4 APOA1
SH3BGRL IFITM3 CYCS DDAH1 UBE2G2 DNTT ZNF652 PIP4K2B IFITM1 SDC2 HLF ID1 TMT1A UBE2S ATP5F1D CALD1 TSPAN13 APOLD1 SERPINA1 DGKZ METRN SATB2 PAFAH1B3 DACH1 CBR4
XYLT1 NCAPD2 TRPM4 OLFM4 ZBED2 SRSF6 SOX4 POU2AF1 SCD PTMS PXMP2
